# CEBPB

Organism: Homo sapiens
Source: Harmonizome dataset CM4AI KOLF21J CRISPRi Gene Perturbation Atlas
Set type: gene perturbation
Association: gene-gene perturbation associations by differential expression of gene A following perturbation of gene B
Measurement: gene expression by RNA-seq

CCAAT/enhancer binding protein (C/EBP), beta. This intronless gene encodes a transcription factor that contains a basic leucine zipper (bZIP) domain. The encoded protein functions as a homodimer but can also form heterodimers with CCAAT/enhancer-binding proteins alpha, delta, and gamma. Activity of this protein is important in the regulation of genes involved in immune and inflammatory responses, among other processes. The use of alternative in-frame AUG start codons results in multiple protein isoforms, each with distinct biological functions. [provided by RefSeq, Oct 2013] (NCBI Entrez Gene Database, 1051)

Increased expression (211):
CLNK, PAX5, NIP7, SH2D7, UMOD, SIRPB1, ZNF467, WNT3A, PCDHB1, TSGA13, PGAM4, BTC, HCRTR1, ANKRD22, OR8A1, IGFL3, SERPINA10, ADGRE3, LYVE1, XCL1, TUBB1, STOML3, CD34, NRSN1, IL23R,
CCDC89, KIAA1755, TMEM132C, RTP1, ITIH2, CHRNB3, SULT6B1, CAPS, COX15, NOTUM, SFXN3, GABRA2, ADH1A, SLC6A4, SOX1, CD5, LITAFD, KLHDC7B, STX11, ELOVL3, ST6GALNAC1, ALDOB, ARX, IRAG2, HTD2,
MATCAP2, SPACA9, BNIP5, ODAPH, STPG3, HOATZ, DEFB109B, CPNE8-AS1, TSPAN8, TBX10, GATA3, CD6, COL7A1, PDILT, FPR2, RLBP1, LIPK, IRF8, C1orf162, S100B, UTS2, TIMD4, TAS1R1, PABPC1L2A, NPIPB7,
PRG4, RNF183, SDR16C5, WASL-DT, TNNI1, ENTPD3, KIF6, PRTN3, OR4D5, CPZ, KRT17, CALML5, RGS8, FZD1, SHOX, TRIM7, WDFY4, SERPINB4, EPX, EPO, KCNA5, GRIN1, OR56A4, CLEC18C, RANBP3L,
RELN, CALHM3, LRRC15, SLC32A1, CYSLTR1, CLRN2, DPRX, TESPA1, DNLZ, TDP2, SIGLEC11, EDN3, OR2C1, ANGPTL6, TMPRSS15, TEX38, GOLGA8R, SMPD3, SLITRK1, PADI6, TGM1, EVI2A, SDSL, OR10G7, DMRTB1,
SFTA2, MEIS1, LAMB3, OTP, SNTN, ARHGAP40, KCNA1, GP1BB, PXT1, GSG1, CCNJL, GEMIN5, TMEM131L, ZNF765, ANG, RAB3A, RPS16, TEAD3, POLR1D, PHGDH, RAC1, ZNF506, PRDX2, KCNMB1, EMC9,
H4C13, HESX1, NELFE, RCN3, CHERP, ABT1, ZNF37A, CSTF2, OVOL3, MSX1, DAB2, RAB31, ARHGEF2, KLB, MYOZ1, PRDM6, PDCL3, FABP5, HMGCR, RSL1D1, MRPL20, NPIPB8, TP63, RTL4, GMNN,
PITPNA, CFL2, RPL15, PHF8, GEMIN8, SYNPR, CCDC91, DDX46, DDR1, MAST3, TNKS, TMED3, MPPE1, KHDRBS3, NCOA1, MRPL47, INO80E, DERL3, IFNGR2, A2M, ROCK2, REEP6, KDM4B, H1-0, CAPN1,
VDAC2, EPOR, ETFRF1, ABHD14B, LNPEP, TOMM6, ABCD4, BTBD18, CEP350, PURB, SENP6

Decreased expression (105):
- CFAP54 (cilia and flagella associated protein 54)
- MNS1 (meiosis specific nuclear structural 1)
- CCDC184 (coiled-coil domain containing 184)
- SRRM5 (serine/arginine repetitive matrix 5)
- PROM2 (prominin 2)
- MCU (mitochondrial calcium uniporter)
- PGF (placental growth factor)
- SLC10A1 (solute carrier family 10 member 1)
- SPTLC3 (serine palmitoyltransferase long chain base subunit 3)
- HSH2D (hematopoietic SH2 domain containing)
- CLDN18 (claudin 18)
- IRX4 (iroquois homeobox 4)
- THSD1 (thrombospondin type 1 domain containing 1)
- AHSG (alpha 2-HS glycoprotein)
- RAMP3 (receptor activity modifying protein 3)
- CNDP1 (carnosine dipeptidase 1)
- NLRP7 (NLR family pyrin domain containing 7)
- OTX1 (orthodenticle homeobox 1)
- CYGB (cytoglobin)
- GHRH (growth hormone releasing hormone)
- MED4 (mediator complex subunit 4)
- SHISA7 (shisa family member 7)
- ABCG5 (ATP binding cassette subfamily G member 5)
- RAG2 (recombination activating 2)
- CAPN9 (calpain 9)
- SLC22A1 (solute carrier family 22 member 1)
- GDF6 (growth differentiation factor 6)
- LGALS7B (galectin 7B)
- CIROZ (ciliated left-right organizer protein containing ZP-N domains)
- SPDYE6 (speedy/RINGO cell cycle regulator family member E6)
- MYBPHL (myosin binding protein H like)
- CARD14 (caspase recruitment domain family member 14)
- GLYR1 (glyoxylate reductase 1 homolog)
- IL5RA (interleukin 5 receptor subunit alpha)
- TMEM100 (transmembrane protein 100)
- LMO1 (LIM domain only 1)
- NECTIN4 (nectin cell adhesion molecule 4)
- PLGLB1 (plasminogen like B1)
- ERICH6B (glutamate rich 6B)
- CAMK2A (calcium/calmodulin dependent protein kinase II alpha)
- LHX2 (LIM homeobox 2)
- ZDHHC11B (zDHHC palmitoyltransferase 11B (putative))
- CCNA1 (cyclin A1)
- CFAP126 (cilia and flagella associated protein 126)
- CLEC18A (C-type lectin domain family 18 member A)
- IGFBP7 (insulin like growth factor binding protein 7)
- C11orf16 (chromosome 11 open reading frame 16)
- CLCNKB (chloride voltage-gated channel Kb)
- DND1 (DND microRNA-mediated repression inhibitor 1)
- KLK6 (kallikrein related peptidase 6)
- GOLGA8H (golgin A8 family member H)
- NACA2 (nascent polypeptide associated complex subunit alpha 2)
- LAMP5 (lysosome associated membrane protein 5)
- DEPDC7 (DEP domain containing 7)
- PELI1 (pellino E3 ubiquitin protein ligase 1)
- PTTG1IP (PTTG1 interacting protein)
- ERO1A (endoplasmic reticulum oxidoreductase 1 alpha)
- LIPE (lipase E, hormone sensitive type)
- TAGLN2 (transgelin 2)
- TRIM33 (tripartite motif containing 33)
- NRXN3 (neurexin 3)
- CKAP5 (cytoskeleton associated protein 5)
- MCL1 (MCL1 apoptosis regulator, BCL2 family member)
- FLT3LG (fms related receptor tyrosine kinase 3 ligand)
- CYP2C18 (cytochrome P450 family 2 subfamily C member 18)
- NCOA2 (nuclear receptor coactivator 2)
- MEOX2 (mesenchyme homeobox 2)
- TXNL4B (thioredoxin like 4B)
- LYG1 (lysozyme g1)
- BDH1 (3-hydroxybutyrate dehydrogenase 1)
- CEP128 (centrosomal protein 128)
- ANO6 (anoctamin 6)
- PNMA6A (PNMA family member 6A)
- TAS2R30 (taste 2 receptor member 30)
- SORD (sorbitol dehydrogenase)
- TMEM209 (transmembrane protein 209)
- ZNF318 (zinc finger protein 318)
- TUBGCP2 (tubulin gamma complex component 2)
- ANK2 (ankyrin 2)
- RNF31 (ring finger protein 31)
- WDR33 (WD repeat domain 33)
- PRPF31 (pre-mRNA processing factor 31)
- SHISA9 (shisa family member 9)
- INO80D (INO80 complex subunit D)
- CDADC1 (cytidine and dCMP deaminase domain containing 1)
- HIP1 (huntingtin interacting protein 1)
- ACADM (acyl-CoA dehydrogenase medium chain)
- PTPRK (protein tyrosine phosphatase receptor type K)
- WASF3 (WASP family member 3)
- STC2 (stanniocalcin 2)
- TASP1 (taspase 1)
- AIF1 (allograft inflammatory factor 1)
- APOBEC3G (apolipoprotein B mRNA editing enzyme catalytic subunit 3G)
- C1orf167 (chromosome 1 open reading frame 167)
- FGF22 (fibroblast growth factor 22)
- RIPOR1 (RHO family interacting cell polarization regulator 1)
- CCDC63 (coiled-coil domain containing 63)
- MTMR11 (myotubularin related protein 11)
- INCA1 (inhibitor of CDK, cyclin A1 interacting protein 1)
- KRIT1 (KRIT1 ankyrin repeat containing)
- ARRDC4 (arrestin domain containing 4)
- NID1 (nidogen 1)
- ADAM22 (ADAM metallopeptidase domain 22)
- THAP6 (THAP domain containing 6)
- ZNF189 (zinc finger protein 189)
